Organism: Homo sapiens
Source: Enrichr library LINCS L1000 Chem Pert
Set type: genes differentially expressed after treatment with a drug or compound
Resource: https://clue.io/

Up-regulated or higher (42):
- BMAL1 (basic helix-loop-helix ARNT like 1)
- ART3 (ADP-ribosyltransferase 3 (inactive))
- GNL3L (G protein nucleolar 3 like)
- ALDOA (aldolase, fructose-bisphosphate A)
- MEIS3P1 (Meis homeobox 3 pseudogene 1)
- EI24 (EI24 autophagy associated transmembrane protein)
- POLR2I (RNA polymerase II subunit I)
- AMDHD2 (amidohydrolase domain containing 2)
- ACTL7A (actin like 7A)
- NCR1 (natural cytotoxicity triggering receptor 1)
- ATN1 (atrophin 1)
- USP14 (ubiquitin specific peptidase 14)
- TBC1D1 (TBC1 domain family member 1)
- MTMR7 (myotubularin related protein 7)
- MISP (mitotic spindle positioning)
- MAP2K2 (mitogen-activated protein kinase kinase 2)
- INTS9 (integrator complex subunit 9)
- RPAP1 (RNA polymerase II associated protein 1)
- ATP6V0C (ATPase H+ transporting V0 subunit c)
- ASAP3 (ArfGAP with SH3 domain, ankyrin repeat and PH domain 3)
- TTC23 (tetratricopeptide repeat domain 23)
- CAMK2B (calcium/calmodulin dependent protein kinase II beta)
- NCR3 (natural cytotoxicity triggering receptor 3)
- ESR1 (estrogen receptor 1)
- PROS1 (protein S)
- P4HA2 (prolyl 4-hydroxylase subunit alpha 2)
- CASKIN2 (CASK interacting protein 2)
- HIC2 (HIC ZBTB transcriptional repressor 2)
- PNP (purine nucleoside phosphorylase)
- PTPRO (protein tyrosine phosphatase receptor type O)
- MAP3K11 (mitogen-activated protein kinase kinase kinase 11)
- ANGPT2 (angiopoietin 2)
- ISYNA1 (inositol-3-phosphate synthase 1)
- ALDH9A1 (aldehyde dehydrogenase 9 family member A1)
- RAD50 (RAD50 double strand break repair protein)
- ADH5 (alcohol dehydrogenase 5 (class III), chi polypeptide)
- TAF1A (TATA-box binding protein associated factor, RNA polymerase I subunit A)
- IL16 (interleukin 16)
- NBR1 (NBR1 autophagy cargo receptor)
- APOE (apolipoprotein E)
- TM4SF1 (transmembrane 4 L six family member 1)
- CLEC1B (C-type lectin domain family 1 member B)

Down-regulated or lower (34):
GNPDA1, DRAP1, CD7, GNG11, DUSP3, GNAS, ATP6V1D, BMP3, APC2, STAT5B, UBE3C, BCAR3, H2BC5, FOLH1, LSR, CYP2D6, ACTB, ZNF783, DLEC1, CISD1, CES3, ZNHIT2, AGXT, DUSP4, LAGE3,
COASY, ASB1, PSME2, GFI1B, TIMM17B, GUCY1A2, AMD1, MYL9, DAXX

Gene list: CPC013 MCF7 24H-BRD-K74949371-10.0
